NVP-BHG712
Homo sapiens, Enrichr library Proteomics Drug Atlas 2023

Set type: proteins whose abundance changes after treatment with a compound
Resource: https://www.nature.com/articles/s41587-022-01539-0

Up-regulated or higher (149):
TGFBR1, HMGCR, TNFRSF1A, EPHB3, PTPRS, HMOX1, ALDH3B1, TNFRSF21, BMPR1B, DNAH5, PRSS23, SCNN1A, TMEM132A, ADGRG1, LDLR, SQLE, TM7SF2, GPRC5C, ACSS2, DGCR2, RNF130, LSS, FGFBP1, HLA-A, PSAP,
TTLL4, TJP3, PDCD4, RNF149, MAP2, SERINC3, TNFSF9, FDFT1, FGFR1, CTSV, SLC16A6, MAP1LC3B2, PBXIP1, FAT1, DIXDC1, HMGCS1, ELF3, NEO1, CLU, TBX3, GJC1, MFAP3L, LRP5, TNFRSF10B, MTMR4,
ZFYVE21, TGFBR3, TAX1BP1, HLA-C, INPP5J, NCOA4, SLC43A2, ACVR1B, MFGE8, TMEM185B, NDFIP1, ABHD2, NDFIP2, DHCR7, ITFG1, DNASE2, CTSB, PTPRD, GINM1, SLC39A4, ZDHHC20, CLSTN3, OSMR, B4GALT5, TMEM248,
TNFRSF10D, TRIM2, TACSTD2, OPTN, SQSTM1, CTSL, PPL, IDI1, MPZL2, ERBB3, LRP10, MEGF8, UNC5B, SDC4, APOB, VASN, ALDOC, RNF13, SCD, TPBG, MFAP3, TNKS2, PLD3, HGFAC, PLEKHB1,
TMEM59, SMURF1, IL10RB, STEAP3, LTBR, APOE, LPIN1, SEMA3C, ELOVL6, CALCOCO2, IL6ST, ATP5IF1, ATF3, RARG, AREG, APLP2, PCDH1, RNASET2, CLDND1, PTPRF, SDCBP, ITM2B, ITM2C, CRIM1, DAAM1,
NBR1, BDP1, F2RL1, PLEKHB2, GRN, BMPR1A, IGSF8, IFIT3, IFNGR1, JAK3, MVK, SPINT2, FGFR4, TSPAN3, CD63, SERINC5, SLC38A2, CD81, RNF19A, SERINC1, UGCG, APP, PCSK9, LAPTM4A

Down-regulated or lower (147):
JUNB AURKB GMNN USP37 SKP2 CDC7 PRR11 TPX2 MCM8 ZNF142 EXO1 CKAP2 DNA2 PPARD VCAN ANLN MAFF TK1 RAD51AP1 RBL1 SGO1 DUSP6 AURKA DEPDC1 CCNB2
ARHGAP11A FAN1 NAB1 CDCA8 FBXO5 PPRC1 BUB1 RAD51 PSRC1 KPNA2 GAS2L3 CDC6 TOP2A EHBP1 NUSAP1 PTTG1 GREB1 CLSPN BLM ZRANB1 BUB1B WDR76 ATAD2 MTFR2 MASTL
PIMREG NR2F2 STAMBPL1 RAD18 ZNF296 SLBP SPDL1 KIF22 KIFC1 SLF2 PBK BRIP1 RUSC1 KIF18A LYST CDC20 PIM1 SHROOM1 ORC6 AEN CCNF AMD1 UBE2C RNF115 CDCA2
DUSP5 SACK1D HASPIN ZFP36L1 MELK CCNA1 H3C1 UHRF1 MYC RESF1 COL11A1 DUOX1 SPRY4 KIF11 SHCBP1 RAD54B RRM2 CDCA5 PCLAF STIL PLK1 KIF2C CEP152 ASPM CCNB1
BCAR3 NET1 SUV39H1 HMMR CENPE SASS6 KIF20B C7 LRR1 DTL MLPH GTSE1 KIF18B CCNE2 DONSON FOSL1 FNIP1 CCNA2 NOP53 MCM10 NTSR1 DLGAP5 SGO2 CENPF ESPL1
RUNX1 TTK UBE2S UBE2T PKMYT1 CRCP SKA1 CKAP2L SATB2 TRAIP TACC3 CDCA7 TNS4 ZNF430 NTHL1 DUSP4 ETV3 MCPH1 INCENP ESCO2 TNFRSF6B NFE2L3
